Gene set: Heregulin 56310950 human GSE22288 sample 3215
Species: Homo sapiens
Database: Enrichr library Drug Perturbations from GEO
Study: GSE22288
Set type: genes differentially expressed after treatment with a drug or compound
Resource: http://www.ncbi.nlm.nih.gov/geo/

Up-regulated or higher (300):
A4GALT, ABCA12, ABLIM2, ABLIM3, ACSL1, ADAT2, ADGRE2, AFAP1L1, AFF1, AHNAK2, AKR1B1, ALCAM, ALDH1L2, ALOX15B, ALPP, ANGPT1, ANKS1B, ANLN, AOX1, ASPM, BCL6, BIN3-IT1, BIRC3, BMP2, BNC1,
BNIP3, C1orf21, C1R, C1S, CA12, CA8, CACNA2D3, CASP14, CASTOR1, CCDC69, CCL20, CCNA1, CDH13, CES1, CFB, CHML, CLIC3, CMKLR2, COPS8, CPM, CRY1, CSF1R, CST3, CSTA, CTPS1,
CXCL1, CYP4X1, DAPK2, DCN, DDX21, DENND3, DHRS1, DKC1, DKK1, DLG5, DNAH11, DNAJC15, DNER, DSEL, DSG3, DSP, DUSP22, EBPL, EFNB2, EGFR, EHBP1, EPB41L4B, ERGIC1, ERRFI1, ETNK2,
ETS2, FADS3, FAP, FERMT2, FGD4, FGFBP1, FLJ44896, FLRT3, FLVCR2, FOSL2, FOXO1, FPR1, FSTL3, GALNT15, GCNT3, GDA, GDPD3, GEMIN4, GFPT2, GMPR, GPC6, GREB1, GRINA, H6PD, HECW2,
HERC3, HIPK2, HSD11B2, HSD17B2, HSPH1, IFI44L, IGFL1, IL1R1, IL1R2, IL32, IL6R, IL7R, IPMK, ITGA1, JADE2, JPH2, KCNJ15, KCNQ3, KDR, KLF9, KLHDC4, KRT10, KRT14, KRT16, KRT16P3,
KRT5, KRT6A, KRT6B, KRT6C, LAMA3, LCN2, LDLRAD3, LINC00598, LOC100130713, LOC100131131, LOC100506990, LOC101928673, LOC285847, LOX, LOXL2, LPAR6, LPIN1, LYAR, MAB21L3, MAFB, MAMLD1, MAOA, MARVELD1, MIOS, MPHOSPH6,
MT1A, MT1B, MT1DP, MT1E, MT1F, MT1G, MT1H, MT1HL1, MT1JP, MT1L, MT1X, MT2A, MUC21, MYBPC1, MYO1B, NAMPT, NAV2, NEBL, NEDD4L, NFIL3, NFKB2, NOLC1, OCR1, OR1D5, OSBPL5,
OVCH1, PADI4, PCDH9, PDE1C, PDE4DIP, PDZK1IP1, PER1, PI3, PID1, PIK3R1, PIM3, PNLIPRP3, POLR3G, PON2, POP1, PPL, PPP1R14C, PPP1R16B, PRKAG2, PRR15L, PSTPIP2, PVR, QTMAN, RASA3, RGS2,
RIDA, RIPOR2, RRP1B, S100A7, S100A8, S100A9, SAA1, SAA2, SAA4, SAMSN1, SCNN1A, SCNN1B, SCNN1G, SDC3, SDCBP, SDR16C5, SECTM1, SERPINA1, SERPINA3, SERPINB3, SERPINB4, SERPINB7, SERPINB8, SGK1, SGPP2,
SHISA2, SHISA9, SIPA1L2, SLC16A14, SLC19A2, SLC22A15, SLC26A2, SLC2A5, SLC35G3, SLC39A14, SLC39A8, SLC43A3, SLC6A11, SLC6A15, SLC7A2, SLC7A7, SLCO2A1, SLCO4A1, SNCAIP, SNORA1, SNORA8, SNORD30, SNORD5, SNORD53, SOD2,
SORBS1, SPRR2A, SPRYD7, SQLE, ST6GAL1, STOM, STRA6, STRIP2, SULT1B1, SULT1E1, SYN3, TACC2, TAF4B, TAP1, TBC1D8, TFCP2L1, TFPI, TFRC, TGFBR3, TGM1, TLR2, TMEM63C, TMTC1, TNFAIP3, TNFSF14,
TNIP1, TNIP3, TP53I3, TPRX1, TRIM29, TRIM31, TRMT6, TSC22D3, USP17L20, USP17L6P, USP2, USP31, VNN1, VNN3P, VSIG10, VSTM2L, VTRNA1-1, WDR43, WFDC2, WTAP, WWC1, ZBTB16, ZC3H12C, ZNF503, ZPR1

Down-regulated or lower (300):
AARD, ABHD11, ACADSB, ACVR2A, ADGRF1, ADGRG1, ADGRL2, AGR2, AMIGO2, ANKMY2, ANKRD22, AOPEP, ARHGAP18, ARHGAP26, ARHGDIB, ARRDC4, ATF3, ATOSA, ATP13A4, BHLHE40, BHLHE41, C10orf55, C1orf116, CAB39L, CALHM2,
CAMK2N1, CASTOR2, CCDC14, CCN1, CCN2, CD14, CD180, CDC42EP3, CDH5, CEACAM1, CEP41, CITED4, CLCA2, CLDN4, CMTM7, CMTM8, CNTNAP3, CORO2A, CPA4, CRABP2, CSF1, CTSH, CYP1B1, CYP4F11, DAAM1,
DAB2, DENND2D, DENND5B, DEPTOR, DHRS3, DOCK8, DUSP4, DUSP5, EDN1, EGR2, EGR3, EID1, ENC1, ENDOD1, EPB41L1, EPCAM, EPHA4, EPHX2, ERMP1, ETV5, EVI2A, EVI2B, F2R, F2RL1, F3,
FAM107B, FAM171B, FAM3C, FBN1, FHOD3, FOSB, FSCN1, FUT3, GABRE, GATM, GBP2, GDF15, GLYATL2, GPAT3, GPC4, GPD1L, GPNMB, GPR155, GPX8, GRAMD1B, GRAMD1C, GSTM4, GXYLT2, H19, H3C1,
HBEGF, HEG1, HOXA2, HOXA9, HSD17B11, IER2, IER3, IFIT1, IFIT2, IFITM10, IFT22, IGBP1P1, IGFBP3, INHBA, INSIG2, IRF1, ITGA2, ITGB5, ITGB6, IVL, JAG1, JAK2, JUN, JUNB, KBTBD7,
KCNK2, KCNS3, KCTD14, KITLG, KLK5, KLK6, KLK7, KLRK1, KRT23, LAMA4, LAMB1, LCA5, LEMD1, LGALS9C, LIF, LIFR, LIPK, LOC100996333, LRIG1, LRIG3, LRRC37A3, LRRC37A4P, LTBP1, LTBP3, LXN,
MAML3, MANSC1, MAPRE3, MARCHF3, MGAT4A, MGP, MID1, MINDY1, MIR15A, MIR205HG, MIR224, MMD, MMP13, MMP2, MOK, MYLK, NAALADL2, NABP1, NAV1, NCOA7, NEDD9, NFKBIZ, NIPSNAP1, NQO1, NR1D2,
NR4A1, NR4A2, NREP, NRP1, NT5E, PARP8, PBX1, PCDHB14, PDE5A, PDP1, PEG10, PFN2, PGM2L1, PHGDH, PHLDA1, PIK3IP1, PIP4P2, PLAT, PLAU, PLEKHG1, PLEKHS1, PLK2, PLPP2, PLPP3, POPDC3,
PPM1K, PPP1R3C, PRICKLE1, PRICKLE2, PRKAR2B, PRSS23, PRTG, PTAFR, PTGS1, RAB26, RAC2, RAI14, RASGEF1B, RBBP9, RDH10, RERG, RETREG1, RMND5B, S100A2, SAMD9L, SATB1, SCD, SCEL, SEMA3A, SERPINE1,
SERPINE2, SERTAD4, SGCE, SH3RF1, SH3TC2, SLC15A2, SLC1A3, SLC2A12, SLC37A2, SLC39A10, SLC48A1, SLC4A11, SLC6A14, SLITRK6, SMIM14, SMOC1, SMYD3, SORL1, SORT1, SOX4, SOX9, SPRED1, SPRED2, SPRY2, SREBF1,
SRI, ST6GALNAC2, STING1, STS, TAF9B, TBL1X, TCF7, TCN1, TEX9, TGFB1, TGFB2, TGM2, THBS1, THRB, TIMP3, TINAGL1, TLR1, TLR3, TLR4, TLR6, TM4SF1, TMC7, TMEM139, TMEM45B, TMPRSS4,
TNFRSF11B, TNFSF10, TP53INP1, TP63, TRAF5, TRIM2, TSPAN1, TSPAN15, TSPAN6, TTC39C, TTC8, UBASH3B, UNC5C, UNG, VIPR1, VSNL1, VTCN1, WBP1, WEE1, WLS, XKRX, ZFP36L1, ZNF443, ZNF766, ZSCAN31
